Organism: Homo sapiens
Source: Enrichr library LINCS L1000 Chem Pert
Set type: genes differentially expressed after treatment with a drug or compound
Resource: https://clue.io/

Up-regulated or higher (164):
ABAT, ABCC3, ABHD4, ACAA1, ACACA, ACAT2, ACSL1, ACSM3, ADH1B, ADH6, AGT, AKR1C1, AKR1C2, AKR1C3, AKR1D1, ALAD, ALDH3A2, ALDH6A1, ALDH8A1, AMACR, ANG, ANXA4, APOC2, APOE, BBOX1,
BDH2, BEX3, BHMT, C5, CAT, CCL5, CDKN1C, CEBPA, CES1, CFB, CLIC3, CPS1, CRYAB, CX3CR1, CYP4F3, CYTH1, DACH1, DAG1, DDAH2, DDX17, DDX3Y, DEFB1, DHCR24, DHCR7, DHRS1,
DPYD, DPYS, EBP, EHHADH, EIF1AY, EPHX1, ERBB2, FABP1, FADS1, FADS2, FAH, FGA, FGFR3, FGG, FGL1, FLRT3, FZD5, GDPD5, GM2A, GOLGA8H, GPM6B, GPRC5B, GPX3, GSTA1, GSTA4,
HAL, HAMP, HDAC6, HLA-B, HMGCS1, HMGCS2, HMOX1, HOXA5, HP, HSDL2, ID2, ID4, IL17RB, IRS2, ITGAM, KDM5D, KLHDC2, KRT14, KRT16, KRT6B, KYNU, LIMCH1, LSS, LYST, MAF,
MAFB, MARCKS, MEGF9, MINDY1, MMP7, MMUT, MSMO1, MST1, MTSS1, MVP, MXI1, MYLK, NBR1, NFIL3, NFKBIA, NIPSNAP1, NMRK1, NOTCH2NLA, NREP, NUPR1, OBSL1, OPN3, PAH, PBLD, PBX3,
PDCD4, PDGFD, PDLIM1, PDZK1, PDZK1IP1, PECR, PIK3R1, PIPOX, PJA2, PLPP3, PNRC1, PSMB8, PYCARD, QKI, RAP2A, RASSF4, RBKS, RNASE4, SCD, SCPEP1, SEMA5A, SERPINA1, SERPINA3, SERPINA5, SESN1,
SFTPA2, SH3BGRL, SIDT2, SLPI, SRD5A1, TF, TMT1A, TSKU, TSPAN8, TUBA1A, TYMP, UGT2B28, VAT1, ZNF185

Down-regulated or lower (122):
ABCC5, ADAM9, ADM, AGO2, AGPAT5, AKAP12, ALDH1A3, APOD, AREG, BDNF, BTG3, C3orf52, CCN1, CCN2, CCND1, CD200, CD34, CD55, CD9, CEMIP, CEMIP2, COL15A1, COL6A3, COMP, CXCL8,
DDX21, DKK1, DSG2, DUSP2, DUSP5, DUSP6, EIF1AX, ELK3, EMG1, EMP1, ENO2, ENOPH1, EPHA2, EPS8, ERG, ETV5, EZR, F2RL1, FAM3C, FAT1, FHL2, FOSL1, GAL, GLRX, GPRC5A,
GRWD1, GYG1, HES1, HK2, HMGA1, HSPA8, HSPH1, ICAM1, IER3, IFRD2, INPP1, ISG20, ITGA6, ITGB5, KRT19, KRT8, LAMA3, LIF, LOC100505650, MAFF, MAK16, MLLT11, MMP12, MMP9, MT1E,
MYC, NME1, NOP16, NOP56, NT5E, ODC1, PFDN2, PHLDA1, PHLDA2, PLOD2, PNO1, PNP, POLR3G, PPP1R2, PSMD12, RAPGEF5, RBPMS, RGCC, RRM2, SERPINB1, SERPINE1, SINHCAF, SLC25A32, SLC38A1, SLC39A14,
SLC5A6, SLCO4A1, SMAD1, SMURF2, SOX4, SPARCL1, SPRED2, SPRY1, SPRY4, SPTBN1, STEAP1, SYNCRIP, TFRC, TGFBR2, TNFRSF12A, TPSAB1, TSPAN4, TSPAN5, TUBB6, TWF1, VCAN, XIST

Gene list: LJP006 HEPG2 24H-PD-0325901-0.12
